Organism: Mus musculus
Source: Enrichr library HDSigDB Mouse 2021
Set type: gene signatures collected for Huntington's disease research
Resource: https://www.hdinhd.org/

Genes (1595):
Aak1 Abca5 Abca7 Abcc1 Abce1 Abhd6 Abi2 Abi3bp Abra Abraxas2 Acbd3 Ace Ace2 Ackr4 Aco2 Acot10 Acox2 Acp1 Acp2 Acsl4 Acta1 Actb Actn1 Actr1b Actr3
Ada Adam19 Adam9 Adamts1 Adamts2 Adamtsl2 Adamtsl5 Adcy7 Adgre1 Adgrg3 Aebp1 Aebp2 Aen Aff2 Aff4 Afg3l2 Agap1 Ago2 Ahnak2 Akip1 Akr1a1 Aldh18a1 Aldh1a2 Aldh1a3 Aldh1a7
Aldh1l2 Aldh3b1 Alg5 Alkbh2 Amot Angptl6 Angptl7 Ankhd1 Ankrd1 Ankrd12 Ankrd23 Ankrd28 Ankrd33b Anln Anxa1 Anxa2 Anxa3 Anxa4 Anxa5 Anxa7 Aopep Ap1m1 Ap2b1 Ap3b1 Apmap
Apobec1 Apod Apoe Appl1 Aprt Aqp8 Arap2 Arf3 Arf4 Arf6 Arfgap2 Arfgap3 Arfgef2 Arfgef3 Arhgap9 Arhgdia Arhgef2 Arhgef28 Arhgef5 Arid3b Arid5a Arih1 Arih2 Arl4c Arl4d
Arl8a Armc8 Arpc2 Arpp19 Arrb2 Arrdc4 Arsg Arv1 Ascc2 Ascc3 Asns Aspn Aspscr1 Atad3a Atad5 Atf3 Atf4 Atf5 Atf6 Atg3 Atic Atl3 Atmin Atp1b1 Atp1b4
Atp6v0a1 Atp6v1a Atp6v1b2 Atp6v1c1 Atp6v1h Atp7a Atp9b Atr Atxn10 Auh Avil Axin1 B3gnt5 B3gnt9 B4galt5 B4galt6 Babam2 Bace2 Basp1 Bax Baz1a Bcat1 Bcl2 Bcr Bdh1
Bdnf Becn1 Bex1 Bex3 Bgn Bhlhe41 Bicc1 Bicd1 Bid Bmp2k Bmyc Bok Bop1 Borcs6 Btbd10 Btg3 Btrc C1qc C1qtnf7 C3ar1 C4b C5ar1 Cacnb1 Cadm2 Cald1
Calhm5 Calm2 Calu Camkk2 Camta1 Cap1 Capg Capn6 Carm1 Carmil1 Carns1 Casp14 Casp3 Casp4 Cast Cc2d1b Ccdc122 Ccdc174 Ccdc180 Ccdc50 Ccdc59 Ccdc68 Ccdc80 Ccdc88a Ccdc93
Ccl2 Ccl7 Ccl8 Ccn1 Ccn2 Ccn4 Ccn5 Ccnd1 Ccr1 Ccr2 Ccr5 Cct2 Cd109 Cd207 Cd44 Cd52 Cd68 Cdc16 Cdc42 Cdc42se2 Cdk18 Cdk5rap3 Cdkl1 Cdkl2 Cdsn
Cdv3 Cebpg Cela1 Cemip2 Cenpa Cep192 Cep83 Cer1 Cers6 Cfhr4 Cfl1 Cfl2 Cgref1 Ch25h Chac1 Chd1l Chml Chmp1b Chmp3 Chmp4c Chn2 Chpf2 Chrdl1 Cilp Cirbp
Ckap4 Clba1 Clcf1 Clcn5 Clec16a Clec4d Clec5a Clic5 Clmp Cln6 Clock Cltc Cndp2 Cnksr1 Cnksr3 Cnn3 Cnnm4 Cnpy3 Cntln Cog1 Cog2 Col12a1 Col14a1 Col1a1 Col1a2
Col27a1 Col3a1 Col4a1 Col4a2 Col5a1 Col5a2 Col6a1 Col8a1 Col8a2 Colec12 Comp Comt Comtd1 Copa Copg1 Copg2 Cops2 Coq8b Coro6 Cotl1 Cox6a1 Cp Cpd Cpeb1 Cpne8
Cpsf2 Cpxm2 Crcp Creb3l2 Crispld1 Crispld2 Crk Crlf1 Crlf2 Cryl1 Crym Csad Csf1r Csf2ra Csnk1d Csnk1g3 Csnk2a1 Cstb Cstf1 Cthrc1 Ctr9 Ctsa Ctsb Ctsc Ctsd
Ctsk Ctsl Ctss Ctsz Cttn Ctu2 Cul2 Cul4b Cul7 Cwc27 Cx3cl1 Cxcl14 Cxcl16 Cxcr6 Cyb561 Cyb5b Cyb5r1 Cyb5r2 Cyb5r3 Cyfip1 Cygb Cyp1b1 Cysltr1 Cyth3 Dab2
Dancr Dap Dapk3 Dapp1 Dbn1 Dcaf10 Dcaf13 Dcaf5 Dclk1 Dclk3 Dcn Dctn4 Dda1 Ddah1 Ddi2 Ddias Ddit3 Ddx1 Ddx10 Ddx18 Ddx21 Ddx27 Ddx39a Ddx3x Ddx46
Ddx50 Ddx56 Def8 Degs1l Dennd4a Dennd5b Deptor Dera Desi2 Dgat1 Dhdds Dhx33 Diaph1 Dio2 Dlg2 Dlgap4 Dmpk Dmxl2 Dnajb6 Dnajc10 Dnajc18 Dnajc2 Dnajc7 Dnm1 Dnm2
Dnttip2 Dock10 Dock7 Dok7 Dpagt1 Dph5 Dpy19l1 Dpysl3 Dse Dsn1 Dst Dtna Dubr Dusp3 Dusp4 Dusp6 Dvl1 Dync1li1 E2f5 Eaf2 Ecrg4 Eda2r Edn1 Ednrb Eea1
Eef1a1 Eef2 Efemp2 Efhd2 Egr2 Egr3 Ehbp1l1 Ehd3 Ehd4 Eid1 Eif1ad Eif2b3 Eif2s2 Eif3a Eif3c Eif4a1 Eif4b Eif4e2 Eif4ebp1 Eif4ebp3 Eif5 Eif5a2 Eif6 Eln Elovl1
Emcn Emilin1 Emp1 Emp2 Enah Eng Eno1b Enpp1 Enpp6 Entpd1 Eny2 Eps8 Erbin Ercc6l2 Ereg Erlin1 Ern1 Ero1a Esf1 Etv5 Evi2 Evi5 Exoc1 Exoc5 Exoc6
Exoc6b Exosc9 Extl1 Extl2 Eya2 Ezh2 F2r Faap20 Fads3 Fads6 Faim Fam114a1 Fam120b Fam149a Fam204a Fam216a Fam221a Fam227b Fam50a Fam91a1 Far1 Fat1 Fbln2 Fbln5 Fbn1
Fbrsl1 Fbxl2 Fbxl4 Fbxo30 Fbxw8 Fcer1g Fcgr2b Fcsk Fem1b Fem1c Fgf21 Fgf6 Fhl1 Fibin Fibp Filip1l Firre Fkbp10 Fkbp15 Fkbp1b Flnc Fmo2 Fmod Fn1 Fnip2
Foxc2 Foxj3 Foxp2 Fpr-rs7 Fra10ac1 Frzb Fstl1 Ftsj3 Fuca1 Fxyd5 Fxyd6 Fyttd1 Fzd7 Gab2 Gabarapl1 Gabbr1 Gabra3 Gadd45a Gadd45g Galk2 Galns Gapdhrt2 Gar1 Garre1 Gas2l3
Gas5 Gask1b Gata4 Gbe1 Gclc Gclm Gda Gdap2 Gdf15 Gdi1 Gemin5 Gid8 Gja1 Gja4 Gjb5 Glce Gltp Gmfb Gmppb Gna13 Gnai1 Gnb1 Gnb3 Gng12 Gng2
Gnl3 Gnpda1 Gnpda2 Golga2 Golga3 Golim4 Golm2 Gp1bb Gpalpp1 Gpatch2l Gpatch4 Gpc4 Gpd1 Gpm6b Gpnmb Gpr137b Gpr146 Gpr176 Gpr183 Gpr39 Gpr68 Grin2c Grip1 Grk3 Grn
Grpel2 Grwd1 Gsdme Gsg1l Gsk3b Gspt1 Gsr Gss Gsta13 Gsto1 Gtf2b Gtf2h1 Gtf3c2 Gtf3c3 Gtpbp2 Gtpbp4 Haghl Haus2 Haus6 Haus7 Haus8 Hax1 Hbegf Hcfc2 Hdac6
Hdgfl3 Heatr1 Hebp2 Hectd2 Heph Herc3 Hexb Hif1a Hk1 Hmcn1 Hmgn3 Hmox1 Hnrnpa1 Hnrnpa3 Hp1bp3 Hps3 Hs6st1 Hspb7 Htatip2 Hykk Id2 Id4 Ide Iffo1 Ifrd1
Ift74 Igf1 Igf1r Igf2 Igfbp4 Igfbp7 Ighm Ikbip Il18bp Il6 Il6st Insr Ints6 Ip6k2 Ipo4 Ipo7 Iqgap1 Irs2 Ism1 Itga1 Itga5 Itga9 Itgb5 Itgbl1 Itprip
Ivns1abp Jpt1 Jpt2 Kalrn Kcne4 Kcnt2 Kctd18 Kctd3 Kctd6 Kdelr2 Kdelr3 Kdm5c Kidins220 Kif1a Kif1b Kif20b Kif2a Kif3a Kif3b Kif5b Klc1 Klhl22 Klhl6 Kpnb1 Kremen1
Kri1 Krt18 Lbp Lcn2 Lcp1 Ldb3 Ldlrad3 Leprot Leprotl1 Lgals3 Lgals8 Lhfpl2 Lias Lig3 Limk2 Litaf Llph Lman1l Lmna Lmo2 Lmo4 Lonp1 Lonp2 Lonrf3 Lox
Loxl1 Loxl2 Loxl3 Lpar1 Lrp8 Lrrc40 Lrrc59 Lrrc8d Lrrfip1 Ltb4r2 Ltbp2 Ltbp3 Ltn1 Lum Lypd6b Lyst Lztfl1 Maea Mafk Maged2 Mak16 Malat1 Man1c1 Maoa Map1a
Map1b Map3k7 Map4 Mapk6 Mapre1 Mapre2 Marchf1 Marchf3 Marchf7 Marcksl1 Mark4 Mbd5 Mcm9 Mcrip1 Mdfic Mdp1 Me2 Med10 Med14 Med15 Med20 Medag Meg3 Mei4 Meis3
Meox1 Mettl1 Mfap2 Mfap4 Mfap5 Mfsd1 Mgp Mical1 Mical2 Mindy1 Mios Mir22hg Mknk1 Mkrn1 Mlec Mllt3 Mmp12 Mmp14 Mmp2 Mmp3 Mmrn1 Mnat1 Mob1b Mocs2 Morf4l2
Morn4 Mr1 Mras Mrc1 Mrc2 Mroh1 Mrpl42 Mrpl52 Mrps18b Ms4a7 Msantd3 Msmo1 Msn Msr1 Mtdh Mthfd1l Mthfd2 Mtm1 Mtmr1 Mtmr2 Mtmr6 Mtor Mtpap Mtr Mttp
Mvp Mxra7 Mybpc3 Mycbp2 Myef2l Myh10 Myh7 Myh9 Myl6 Myl9 Myo1c Myo1e Myo5a Myo7a Myo9b Myoc Myof Myom2 Naa50 Nab2 Nabp1 Naglu Nans Nat10 Ncam1
Ncapg2 Ncf1 Nckap1l Ndrg4 Neat1 Nebl Nek3 Nelfe Nemf Neu1 Nfatc1 Nfxl1 Nhlrc3 Niban1 Nifk Nin Nipsnap3b Nln Nlrc3 Nme1 Nmral1 Nmrk2 Nmt1 Nmt2 Nob1
Noc4l Nol11 Nol3 Nop14 Nop16 Nop56 Nop58 Nox4 Nppa Nppb Nqo1 Nr1d1 Nr2c1 Nr4a1 Nr4a3 Nrg1 Nrip3 Nrxn2 Nsa2 Nsd1 Nsmf Nsun2 Ntmt1 Nucb2 Nucleolin
Nudcd1 Nudcd2 Nudt16 Nufip1 Nup205 Nup43 Nup62 Nup93 Nupr1 Nvl Odc1 Odr4 Olfml1 Olfml3 Omd Optn Orc2 Osbp Osbpl9 Osmr Otub2 Otulin P2rx4 P2ry6 P3h2
Pa2g4 Pacsin3 Pafah1b2 Pamr1 Panx1 Pappa Paqr3 Parm1 Parn Parp4 Parp8 Pawr Pbxip1 Pcbp4 Pcdh7 Pcdhb18 Pcgf5 Pcgf6 Pck2 Pcm1 Pcolce Pdap1 Pdcd6ip Pde12 Pde1a
Pde1c Pde4dip Pdgfa Pdgfrl Pdk3 Pdlim1 Pdlim2 Pdlim5 Pelo Perp Pes1 Pex3 Pfkp Pfpl Pgap2 Pggt1b Pgm3 Pgrmc2 Phf10 Phf3 Phgdh Phlda1 Phlda3 Phldb2 Phospho1
Phtf2 Phykpl Pi16 Picalm Pid1 Pigk Pign Pik3cb Pim1 Pip4k2a Pip5k1a Pir Pitpnm1 Pja2 Pkn1 Pkp2 Pla1a Pla2g12a Pla2g4a Pla2g7 Plaa Plagl1 Plbd2 Plcd3 Plcg2
Plcl2 Plcxd2 Pld3 Plek Plekha4 Plekhm2 Plekho1 Plk2 Plk4 Plod2 Plp2 Plpp1 Plpp2 Plpp5 Pls3 Plvap Plxna4 Plxnb2 Pmepa1 Pmm1 Pmp22 Pold4 Pole3 Polr1d Polr1e
Polr1f Polr2a Polr3a Polr3b Polr3g Pon2 Popdc2 Por Postn Ppfia1 Ppfibp1 Ppfibp2 Ppic Ppig Ppp1r12a Ppp1r13l Ppp1r15a Ppp2ca Pprc1 Praf2 Prdm2 Prdm4 Prelid1 Prg4 Prim2
Prkab2 Prkag2 Prkar1a Prkcd Prmt1 Prmt2 Procr Prpf31 Prpf40a Prrc1 Prrx1 Prss23 Prune1 Prune2 Psat1 Psca Psmd11 Psmd8 Psmd9 Pspc1 Psph Pter Ptger1 Ptgir Ptgs2
Ptn Ptpn12 Ptpn14 Ptpn2 Ptpn9 Ptprd Pttg1ip Ptx3 Pus1 Pus7 Pus7l Pwp1 Pxk Pycr1 Qsox1 Qtgal Rab11fip5 Rab20 Rab23 Rab31 Rab32 Rab34 Rab3gap1 Rab3gap2 Rab7b
Rab8b Rabgap1 Rabgap1l Rabif Rad23b Rad50 Rai14 Rala Ralgps1 Rasl11b Rbbp8 Rbm24 Rbm25 Rbm3 Rbm34 Rbm39 Rbms1 Rbms3 Rbmx2 Rbp1 Rbpms Rcan1 Rcan3 Rcc2 Rdh11
Reep6 Relb Reln Renbp Resf1 Retreg1 Rfc3 Rgs1 Rgs19 Rgs7bp Rhbdd1 Rhobtb3 Rhoc Ric8a Riok1 Riok3 Rlf Rlim Rnd1 Rnd3 Rnf103 Rnf144b Rnf149 Rnf185 Ro60
Rora Rorb Rpap3 Rpf2 Rpgr Rpl22 Rpl3 Rpl4 Rplp1rt Rprd2 Rps20 Rps6ka3 Rrad Rragc Rras2 Rrbp1 Rrp1 Rrp12 Rsad1 Rsf1 Rspry1 Rsu1 Rtcb Rtf2 Rtn4
Rufy3 Runx1 Runx2 Rusc1 Rusc2 Ruvbl1 Ryr3 S100a11 S100a4 S100a6 S100b Sall1 Samd8 Sbds Sbf1 Sbsn Scaf1 Scap Scfd1 Scfd2 Scin Scn3b Scn5a Scn7a Scn8a
Scpep1 Sdad1 Sdc1 Sdf4 Sec16b Sec23b Sel1l Selp Selplg Sema3b Sema3d Septin11 Septin5 Septin6 Serhl Serpine1 Serpine2 Serpinf1 Serping1 Sesn2 Set Sf1 Sfi1 Sfrp1 Sfrp2
Sgpl1 Sgta Sh3bp5 Sh3gl1 Sh3gl2 Sh3kbp1 Shb Shc4 Shisa3 Shisa4 Shkbp1 Shmt1 Shmt2 Shroom2 Shroom3 Sik3 Sirpa Sirt2 Skap2 Skil Sla Slc10a3 Slc11a2 Slc12a4 Slc13a4
Slc16a3 Slc19a2 Slc1a3 Slc1a4 Slc20a1 Slc22a4 Slc25a4 Slc25a5 Slc30a4 Slc30a7 Slc35f6 Slc38a1 Slc38a2 Slc38a7 Slc39a6 Slc3a2 Slc41a2 Slc41a3 Slc43a2 Slc50a1 Slc5a3 Slc60a1 Slc6a6 Slc6a8 Slc6a9
Slc7a1 Slc7a3 Slc7a5 Slc7a6 Slc9a9 Slco2a1 Slf2 Slit2 Slu7 Smad1 Smad4 Smad6 Smad7 Smap1 Smc4 Smc6 Smim14 Smo Smoc1 Smurf1 Smyd2 Smyd5 Snap91 Snd1 Snhg16
Snhg5 Snrnp35 Snrnp70 Snx4 Snx5 Snx6 Snx8 Soat1 Socs3 Sod3 Sorbs1 Sorbs3 Sost Sox21 Sparc Spc25 Sphk1 Spire1 Spp1 Spred1 Sprr1a Sptlc2 Sqstm1 Srgap2 Srm
Srpx Srpx2 Srr Srrm1 Srsf5 Srsf6 Srxn1 Ssr1 Stam Stam2 Stambp Stambpl1 Stap2 Star Stard5 Stat3 Stau2 Stbd1 Stc2 Steap1 Steap2 Sting1 Stk3 Strn Stt3a
Stt3b Stx11 Stx12 Stx16 Stxbp1 Sucnr1 Suco Sulf1 Sumf1 Svep1 Syncrip Syne1 Syngr1 Synpo Synpo2l Taf1d Taf4b Tagap Tagln Tanc2 Tapt1 Tbc1d15 Tbc1d20 Tbc1d23 Tbcd
Tbcel Tbl1x Tbl1xr1 Tbx15 Tbx20 Tcea1 Tcf21 Tcf25 Tecpr1 Tenm4 Tex10 Tfam Tfcp2l1 Tfrc Tgfb2 Tgfb3 Tgfbr1 Tgm2 Thbs1 Thbs4 Thoc2l Thop1 Thsd4 Thumpd1 Thumpd3
Tiam2 Tigar Timp1 Tipin Tjap1 Tlk2 Tln1 Tlr1 Tlr4 Tm4sf1 Tma16 Tmbim1 Tmco4 Tmem116 Tmem119 Tmem144 Tmem176a Tmem176b Tmem184c Tmem209 Tmem45a Tmem62 Tmem87b Tnc Tnfrsf11b
Tnfrsf12a Tnfrsf1a Tnfrsf1b Tnip1 Tnip2 Tnks Tnmd Tnnt3 Tnrc6c Tns1 Tom1 Top2a Tor1aip2 Tpd52 Tpm4 Tpp2 Tpr Tprkb Tpx2 Tra2b Trdmt1 Trem2 Trib3 Trim16 Trim24
Trim28 Trim44 Trim47 Trim63 Trip4 Trit1 Trmt10a Trmt6 Trnt1 Tsen54 Tshz2 Tsn Tspan17 Tspan31 Tspyl2 Tsr1 Tsr3 Ttbk2 Ttc14 Ttc39b Ttc8 Ttf2 Tti2 Ttll11 Ttll7
Tubb2a Tubb2b Tubb6 Tuft1 Tulp4 Tut7 Twf1 Txndc5 Txnrd1 Tyms U2surp Uap1l1 Uba3 Uba5 Ubap2l Ubc Ube2e2 Ube2g2 Ube2ql1 Ubr4 Ubxn4 Uchl1 Uck2 Uevld Ufl1
Ufm1 Ufsp2 Ugcg Ugdh Ugp2 Unc5b Upp1 Uprt Uri1 Uso1 Usp16 Usp20 Usp22 Usp28 Usp34 Usp39 Usp4 Usp40 Usp47 Usp53 Usp6nl Usp7 Utp14a Utp3 Utp4
Utp6 Uxs1 Vamp1 Vasp Vat1 Vcam1 Vcan Vegfa Vegfd Vgll3 Vim Vopp1 Vps11 Vps33b Vps36 Vps37a Vps41 Vps53 Vsig4 Vwf Washc4 Washc5 Wbp2 Wdr1 Wdr26
Wdr36 Wdr4 Wdr43 Wdr47 Wdr73 Wdr74 Wdr75 Wdr77 Wipi1 Wwp1 Wwp2 Wwtr1 Xirp1 Xist Xpnpep1 Xpot Xrn1 Xrn2 Ywhaz Zbtb22 Zbtb8b Zbtb8os Zc2hc1a Zc3h7b Zcchc4
Zdhhc2 Zdhhc4 Zeb2 Zfand2a Zfp28 Zfp37 Zfp90 Zfr Zfyve16 Zfyve19 Zmat3 Znhit6 Znrf2 Zpr1 Zranb1 Zscan18 Zswim4 Zwint Zxdc Zyx

Gene set: Genes Up-Regulated In Expression In 10 Wk Frataxin KO Friedreich Ataxia Mice GSE31208
Study: GSE31208
